Gene set: AD-94-TN76_0.01uM
Species: Homo sapiens
Database: Harmonizome dataset NIBR DRUG-seq U2OS MoA Box Gene Expression Profiles
Description: Dose=0.01uM, Probucol, Serine Protease Hepsin Inhibitors;ABCA1-mediated cellular lipid efflux inhibitor;Antioxidants targeting ABCA1, HPN (Novartis, 4912)
Link: https://pubchem.ncbi.nlm.nih.gov/compound/4912
Set type: drug perturbation
Association: gene-drug perturbation associations by differential expression of gene following drug perturbation
Measurement: gene expression by RNA-seq

Increased expression (2):
- APRT (adenine phosphoribosyltransferase)
- CD9 (CD9 molecule)
